CPC015 MCF7 6H-vincristine sulfate-10.0
Homo sapiens, Enrichr library LINCS L1000 Chem Pert

Set type: genes differentially expressed after treatment with a drug or compound
Resource: https://clue.io/

Up-regulated or higher (9):
- WWC2 (WW and C2 domain containing 2)
- ABCE1 (ATP binding cassette subfamily E member 1)
- ASS1 (argininosuccinate synthase 1)
- DLEC1 (DLEC1 cilia and flagella associated protein)
- CALY (calcyon neuron specific vesicular protein)
- ATP6V0E1 (ATPase H+ transporting V0 subunit e1)
- TSR3 (TSR3 ribosome maturation factor)
- IFT74 (intraflagellar transport 74)
- ZNF862 (zinc finger protein 862)

Down-regulated or lower (9):
APMAP, CDC14B, CELF2, COLGALT2, MAPKBP1, PPIB, PPID, PTPN13, RRP1B
